ARSENITE
Homo sapiens, PTMsigDB

Category: sites that change under a treatment, curated by PhosphoSitePlus

Proteins with sites that go up (7):
- EIF4E (eukaryotic translation initiation factor 4E): S209 up; PMID 11463832, 17130135, 25923732
- SRF (serum response factor): S103 up; PMID 12660819, 10318869
- CREB1 (cAMP responsive element binding protein 1): S133 up; PMID 12660819, 8887554
- HSPB1 (heat shock protein family B (small) member 1): S82 up; PMID 1730670, 16840785
- MAPK9 (mitogen-activated protein kinase 9): T183 up; Y185 up; PMID 12660819, 12221076
- EIF2S1 (eukaryotic translation initiation factor 2 subunit alpha): S52 up; PMID 17553788, 15684421
- MAPK14 (mitogen-activated protein kinase 14): T180 up; Y182 up; PMID 10747897, 12660819
